Organism: Homo sapiens
Source: Enrichr library LINCS L1000 Chem Pert
Set type: genes differentially expressed after treatment with a drug or compound
Resource: https://clue.io/

Up-regulated or higher (38):
ABCA5 ADRA1A AICDA ALDOB APEH AQP1 ARID5B ARMH3 ATRX CACNA1I CARMIL1 CBX8 CEP104 CHMP6 CNOT4 DMAC2L ERGIC3 ESR1 FAM149B1 FAM234B GAPDH GFAP ITGB3 KCNJ12 KIRREL1
KRT31 LYRM1 NR0B1 NR2F6 P4HTM PAGR1 PMPCA PPWD1 PTK2B RNF167 ROBO3 SYNGR3 TPI1

Down-regulated or lower (36):
TCF3, KIF15, IFNW1, KLK2, NRCAM, MEAK7, ATG4A, KIR2DL2, CD40, ANKRD49, DNAH3, GALNT10, EHD3, CHML, PLEKHH3, NPHS2, RAB17, CASKIN2, ATP6V0C, IQGAP1, AKT1, CASP10, CRYZ, DENR, CDH6,
BID, NPHS1, KDM6A, TESK1, ITGBL1, ISG20, HAUS7, CD24, RETREG2, ACO2, CCNC

Set: CPC012 SKB 24H-ossk 645668-10.0
